CPC009 VCAP 24H-dicloxacillin sodium salt hydrate-10.0
Homo sapiens, Enrichr library LINCS L1000 Chem Pert

Set type: genes differentially expressed after treatment with a drug or compound
Resource: https://clue.io/

Up-regulated or higher (11):
ANGPT2, ASB4, BAZ1B, BMP7, CDKN1C, DPM2, GNAI2, IFNA2, TALDO1, TXLNA, XBP1

Down-regulated or lower (29):
- MYCBP2 (MYC binding protein 2)
- MCTP1 (multiple C2 and transmembrane domain containing 1)
- B3GALT2 (beta-1,3-galactosyltransferase 2)
- TCFL5 (transcription factor like 5)
- CEMIP2 (cell migration inducing hyaluronidase 2)
- KATNA1 (katanin catalytic subunit A1)
- HLA-DRA (major histocompatibility complex, class II, DR alpha)
- TMEM230 (transmembrane protein 230)
- ACLY (ATP citrate lyase)
- HMOX1 (heme oxygenase 1)
- BDH2 (3-hydroxybutyrate dehydrogenase 2)
- CROCCP3 (CROCC pseudogene 3)
- FUT1 (fucosyltransferase 1 (H blood group))
- USP7 (ubiquitin specific peptidase 7)
- ABR (ABR activator of RhoGEF and GTPase)
- NENF (neudesin neurotrophic factor)
- CDC14B (cell division cycle 14B)
- NELFCD (negative elongation factor complex member C/D)
- ABCC6 (ATP binding cassette subfamily C member 6)
- NRIP3 (nuclear receptor interacting protein 3)
- ERC2-IT1 (ERC2 intronic transcript 1)
- ATP5MJ (ATP synthase membrane subunit j)
- GOLT1B (golgi transport 1B)
- EPHX2 (epoxide hydrolase 2)
- CD3E (CD3 epsilon subunit of T-cell receptor complex)
- NUP88 (nucleoporin 88)
- BIRC5 (baculoviral IAP repeat containing 5)
- ENPP1 (ectonucleotide pyrophosphatase/phosphodiesterase 1)
- APMAP (adipocyte plasma membrane associated protein)
